Set: LJP005 MCF7 24H-CP466722-10
Species: Homo sapiens
Database: Enrichr library LINCS L1000 Chem Pert
Set type: genes differentially expressed after treatment with a drug or compound
Resource: https://clue.io/

Up-regulated or higher (35):
P4HTM, GOLGA8H, GADD45B, XIST, DYNC1LI2, GOLM1, WASHC4, NNMT, LYN, ASNS, ATF4, CDK5RAP3, SPATA20, SMAD3, GALNT3, SEZ6L2, PRUNE2, MFAP5, MAP4K4, LOC220594, IGF2BP3, TXNIP, ZNF91, PCLO, RPS6KA2,
NPTX2, CYLD, HGSNAT, SRRM2, TMPRSS3, ANKRD36B, TRAF5, ANXA1, RBM6, HOXA10

Down-regulated or lower (49):
SERPINB5, ADH1B, MYH11, NAT1, ABCD3, GALE, TFRC, IDE, POSTN, HSPA4L, PTGDS, PTGS2, CXCL2, ITM2A, RPS4Y1, ACTG2, FGL2, CXCL8, EBP, SFN, DCN, PLAT, PAICS, LAPTM4B, ID3,
ACTA2, PMP22, PGK1, CFH, IFIT1, GPI, EPHA3, LTF, FAS, MSMO1, ADD3, COL3A1, KDM5D, ID2, PIK3R1, AKAP12, BST2, CKB, KCTD12, CDC42, IFITM3, KRT5, ME1, DDX3Y
